BRD-K78712486
Homo sapiens, Harmonizome dataset LINCS L1000 CMAP Chemical Perturbation Consensus Signatures

Set type: small molecule perturbation
Association: gene-small molecule associations by differential expression of gene following small molecule perturbation
Measurement: gene expression by L1000 assay

Increased expression (223):
ATF5 CD320 CNDP2 MLANA ZBTB24 LRIG1 VDAC1 MGST2 FBXL7 AKR7A2 ACKR4 SCAND1 FSTL1 ZCCHC2 EPHB4 PBX1 TYRP1 DALRD3 TMEM97 ELAPOR1 DDIT3 SFMBT1 C2CD5 DROSHA MOCOS
NRTN TRIO PLEKHA5 ABCC10 ICE1 TPK1 FOXF2 SLC75A1 PMEL LRCH3 SRD5A1 TOMM70 PGLS DAB2 HMGCS1 DIO2 CDC45 TEX41 SERPINB4 RPL22 KLRB1 NANOG SFN RAI2 GUCY2F
NPAT NXN TTC28 ARHGEF2 HSPA1A TMEM254 MAPK7 CARD9 LPCAT1 PAPOLG TMEM268 CTSL RUFY1 PRKX SCAF4 CPLANE1 PER3 SKP2 FBXO4 TYR SF3A3 NBL1 TNFRSF25 NDUFB2-AS1 SERPINB3
BMPR1A KIF16B GALC SHOX2 DYNC2H1 GM2A CCNA2 SETD4 WWC3 ZNF512B NETO2 RPS27A MYEF2 NLGN1 CHFR SUOX PKIG CDH2 SGCD RAB11A CNTN5 ARMC9 TGFBRAP1 LRRC17 IL7R
DCLK2 TRPM1 FRAT1 EPB41L2 SOAT1 MLH3 ZSCAN18 ZC3H12A ATM GTPBP2 SHLD2 PTEN FAM174B RAP2B CD86 FMO1 TRPA1 ISLR DYNC2LI1 PARP8 KLF8 PARN WNT5A SOCS1 GATAD1
GNAQ EGOT SLC45A2 CSTF2T RIPK2 EPRS1 STX6 THSD4 GNG11 CD63 MCOLN3 ADAM8 PARP12 ZNF84 SLC25A1 TPSAB1 CANT1 DNAI7 LARP4B S100A11 ECM1 WARS1 RAI14 MAP4K3 C5orf22
FRK EXOC3 PRKCI KIF13A VPS9D1 CIT ST8SIA1 RNF187 NPVF TXLNA TLR3 FAM193A TMEM50A CNOT2 C1S NSDHL MCM5 POLI TRIM8 HNRNPU RABEP2 ANKRD26 MMP20 PTK2 BCL2L13
NR2F6 KIN LOXL2 DYNLRB1 FGFR3 TNFSF13 JRKL TULP3 NEK4 RBM47 TSPYL1 CENPU SNRPF MYOF URB1 TBX3 CMTM6 WAPL SLCO4C1 RNPS1 TPM1 HNRNPA1 MCM9 NPHP4 BAZ2B
HLA-DRB6 ROBO1 PHF3 RHOQ SEC63 PPFIBP2 SAXO6 BMP2K ZNF142 LMF1 UBA7 KERA ZNF185 ABL1 ZWINT APPL1 CLOCK CCNJ SYNJ1 TMEM109 SLC35A2 CD207 FBN2

Decreased expression (298):
LRPAP1, NENF, NTSR1, GADD45A, ATP1B1, MYBPC3, GLRX, RUVBL1, RPS15, TRIM25, RPL27, IMPG2, SEPTIN4, PKD2L1, CBL, DAPK2, NOTCH4, RPS14, KCNJ8, FAU, AURKC, CNGA1, HTATSF1, CELP, MRPL12,
SLC27A5, CCRL2, MAB21L2, SCRG1, GPR35, ATP8B2, RPS13, GCGR, RPS4X, DNAJB5, CSNK2A2, RAC2, ZNF669, LGI2, RFXAP, HAND1, FRMD8, SDK2, RBPJL, KCNA2, AOPEP, ILK, KRT9, HOXD10, TM2D1,
LINC01260, DMRT1, SASH3, PDK1, PYCR1, SARDH, H2BC5, ART1, POP4, ATP5PF, CRYAA, ELOC, IBA57, RHOH, SLC10A1, RAB40C, TOM1L2, KIF25, TAGLN3, ADA, HOXC8, PEAK1, ZNF215, ELP3, MYCN,
MYH11, GNAO1, ACSM5, RPL7, PRDX4, RPS7, RAB3IL1, SSBP3, MYCNOS, ZIM2, ZP2, AAAS, PRAMEF12, EEF1B2, RIMS3, KLHL1, HP1BP3, TSPAN15, MGAT5, NUCB2, ACTN2, ONECUT1, CHIT1, EIF2S3, TMED10,
RPS23, SMCP, CYP1A2, IVNS1ABP, PLIN1, GGTLC2, PDE6G, MTCH2, SH3GL3, RAPGEF1, GALE, PDPR, CA7, GET3, ALDH1B1, RPSA, CNTFR, STARD8, GFI1, MCC, ABHD17B, TAC3, MIR9-1HG, ZNF286A, GTF3A,
CAMK2A, VPS26A, NAT2, HSPB7, DSCC1, FAM131B, CSNK1G1, ABCA6, PTBP3, SMU1, IDH3A, CHAT, TOMM22, UQCRFS1, KANSL3, SPEG, COL11A2, KCTD20, AKAP6, ARID3B, BFSP1, PROP1, GAST, CRYBB2, PRRG3,
MRAS, CHRNA2, BPNT2, GGH, CNTN2, DCSTAMP, ITM2A, SSR1, STMN4, SSR3, RPS8, CPN2, ADRB3, ELP5, WFDC8, HOXA1, CHRNG, PREB, AGPS, RHBG, SIGLEC5, SH2D1A, LLGL1, BSPRY, PMS2P4,
LSM12, ART4, RND2, BLCAP, RASL12, SLC66A1, RPL9, KCNK5, OR2H1, DNAJA4, DDX51, MAN1A1, CACNB4, TNFSF8, SNAI1, ACYP2, PLA2G2D, BEND5, SLC18A3, GREB1L, HOXC11, GRAP2, MED18, CELA3B, KDM8,
RPS19, CDX1, TSPY1, ADRA2B, DSTN, FOXP3, KIF2C, STAT2, KCNS1, MELTF, CDKN1C, IL3RA, NR1I3, TGM5, PAFAH1B3, NPPA, CYB5B, GJA8, RPLP1, CYP2D7, THRAP3, AVPR1B, RABL6, TNFRSF10D, PRND,
GRK2, PAK6, TNFAIP1, HOXC5, ANGPT4, BAALC, RPL7A, DNASE2, TMPRSS6, SOCS7, PSMC3, MTERF4, NOS3, RPS9, PPP1R12B, TLX2, TMEM70, FNDC4, MUC13, ADPRH, CAV3, SNRPB2, GADD45GIP1, RPL23A, DIRAS3,
GABRA1, TRPV4, GORASP2, OPRL1, TNFSF15, ZNF335, SDHB, HAMP, GNMT, RNF141, SLC13A4, TNFSF18, THEMIS2, BMP6, CASP2, NDUFV2, TACR2, DES, SERPINA4, INE1, PLA2G2A, CHMP1B, TFCP2L1, PCYT1A, NDUFB6,
MLEC, RPL32, CDX2, TP53TG5, GRM2, PRB1, C11orf16, ERN2, NOCT, C11orf58, VIL1, PAM16, CACNB1, C6, LMTK2, ZFPL1, CLCN2, OR10H1, NDUFS3, SLC1A6, CRHR1, NOVA2, PSMD12
